Volasertib_NCI-H661
Homo sapiens, Harmonizome dataset Tahoe Therapeutics Tahoe 100M Perturbation Atlas

Volasertib perturbation in NCI-H661 cell line (Tahoe Therapeutics)

Set type: drug perturbation
Association: gene-drug perturbation associations by differential expression of gene following drug perturbation
Measurement: gene expression by RNA-seq

Increased expression (100):
- COL11A1 (collagen type XI alpha 1 chain)
- ERBB4 (erb-b2 receptor tyrosine kinase 4)
- IMMP2L (inner mitochondrial membrane peptidase subunit 2)
- CDH10 (cadherin 10)
- ADGRL2 (adhesion G protein-coupled receptor L2)
- FNDC3B (fibronectin type III domain containing 3B)
- RALGAPA1 (Ral GTPase activating protein catalytic subunit alpha 1)
- UACA (uveal autoantigen with coiled-coil domains and ankyrin repeats)
- ITGAV (integrin subunit alpha V)
- CDH6 (cadherin 6)
- NTM (neurotrimin)
- NCAM2 (neural cell adhesion molecule 2)
- PARD3B (par-3 family cell polarity regulator beta)
- CTNNA2 (catenin alpha 2)
- PCDH9 (protocadherin 9)
- ZC3HAV1 (zinc finger CCCH-type containing, antiviral 1)
- LRRC4C (leucine rich repeat containing 4C)
- TENM3 (teneurin transmembrane protein 3)
- PCLO (piccolo presynaptic cytomatrix protein)
- ANKRD33B (ankyrin repeat domain 33B)
- PHIP (PHIP subunit of CUL4-Ring ligase complex)
- SMG1 (SMG1 nonsense mediated mRNA decay associated PI3K related kinase)
- TTC28 (tetratricopeptide repeat domain 28)
- ATXN2 (ataxin 2)
- RAPGEF2 (Rap guanine nucleotide exchange factor 2)
- PRTG (protogenin)
- HS6ST2 (heparan sulfate 6-O-sulfotransferase 2)
- DST (dystonin)
- TSC22D2 (TSC22 domain family member 2)
- SAMD4A (sterile alpha motif domain containing 4A)
- RASAL2 (RAS protein activator like 2)
- KMT2C (lysine methyltransferase 2C)
- PLPP1 (phospholipid phosphatase 1)
- RBMS3 (RNA binding motif single stranded interacting protein 3)
- DSCAM (DS cell adhesion molecule)
- ANK2 (ankyrin 2)
- DYRK1A (dual specificity tyrosine phosphorylation regulated kinase 1A)
- SLIT2 (slit guidance ligand 2)
- PGK1 (phosphoglycerate kinase 1)
- FOXP2 (forkhead box P2)
- SNX6 (sorting nexin 6)
- SIPA1L1 (signal induced proliferation associated 1 like 1)
- HS3ST5 (heparan sulfate-glucosamine 3-sulfotransferase 5)
- HIVEP2 (HIVEP zinc finger 2)
- COL5A2 (collagen type V alpha 2 chain)
- ADGRV1 (adhesion G protein-coupled receptor V1)
- NFAT5 (nuclear factor of activated T cells 5)
- SRPK2 (SRSF protein kinase 2)
- NHSL1 (NHS like 1)
- VPS13B (vacuolar protein sorting 13 homolog B)
- RPS12 (ribosomal protein S12)
- ROBO1 (roundabout guidance receptor 1)
- WWC2 (WW and C2 domain containing 2)
- PGAP1 (post-GPI attachment to proteins inositol deacylase 1)
- DNAH14 (dynein axonemal heavy chain 14)
- CDC14A (cell division cycle 14A)
- CADM2 (cell adhesion molecule 2)
- UTRN (utrophin)
- RABGAP1L (RAB GTPase activating protein 1 like)
- GALNTL6 (polypeptide N-acetylgalactosaminyltransferase like 6)
- TRPS1 (transcriptional repressor GATA binding 1)
- GPHN (gephyrin)
- KDM6A (lysine demethylase 6A)
- MAP4K4 (mitogen-activated protein kinase kinase kinase kinase 4)
- ASH1L (ASH1 like histone lysine methyltransferase)
- MAML2 (mastermind like transcriptional coactivator 2)
- USP25 (ubiquitin specific peptidase 25)
- SEMA3C (semaphorin 3C)
- B2M (beta-2-microglobulin)
- PCDH7 (protocadherin 7)
- ZNF638 (zinc finger protein 638)
- USP34 (ubiquitin specific peptidase 34)
- FNDC3A (fibronectin type III domain containing 3A)
- MBD5 (methyl-CpG binding domain protein 5)
- RBM20 (RNA binding motif protein 20)
- ZFPM2 (zinc finger protein, FOG family member 2)
- SBF2 (SET binding factor 2)
- EIF4G3 (eukaryotic translation initiation factor 4 gamma 3)
- CHD1 (chromodomain helicase DNA binding protein 1)
- PBX3 (PBX homeobox 3)
- ARID2 (AT-rich interaction domain 2)
- ZMYM2 (zinc finger MYM-type containing 2)
- NFKBIA (NFKB inhibitor alpha)
- NPAS3 (neuronal PAS domain protein 3)
- NCKAP1 (NCK associated protein 1)
- LAMC1 (laminin subunit gamma 1)
- ASAP1 (ArfGAP with SH3 domain, ankyrin repeat and PH domain 1)
- ZFAND3 (zinc finger AN1-type containing 3)
- SMYD3 (SET and MYND domain containing 3)
- NCOA2 (nuclear receptor coactivator 2)
- MACF1 (microtubule actin crosslinking factor 1)
- SEMA3A (semaphorin 3A)
- ARID1B (AT-rich interaction domain 1B)
- ROBO2 (roundabout guidance receptor 2)
- RPS6KC1 (ribosomal protein S6 kinase C1)
- PCDH18 (protocadherin 18)
- NIPBL (NIPBL cohesin loading factor)
- BMPR2 (bone morphogenetic protein receptor type 2)
- NFIA (nuclear factor I A)
- HECTD4 (HECT domain E3 ubiquitin protein ligase 4)

Decreased expression (100):
- HNRNPA2B1 (heterogeneous nuclear ribonucleoprotein A2/B1)
- HSPD1 (heat shock protein family D (Hsp60) member 1)
- HSP90AA1 (heat shock protein 90 alpha family class A member 1)
- PEG10 (paternally expressed 10)
- VIM (vimentin)
- ACTG1 (actin gamma 1)
- THBS1 (thrombospondin 1)
- CENPF (centromere protein F)
- HMGB2 (high mobility group box 2)
- ACTN4 (actinin alpha 4)
- POTEF (POTE ankyrin domain family member F)
- HSPA5 (heat shock protein family A (Hsp70) member 5)
- EMP1 (epithelial membrane protein 1)
- HSP90AB1 (heat shock protein 90 alpha family class B member 1)
- TMSB4X (thymosin beta 4 X-linked)
- SERBP1 (SERPINE1 mRNA binding protein 1)
- CBX3 (chromobox 3)
- HNRNPL (heterogeneous nuclear ribonucleoprotein L)
- CALM2 (calmodulin 2)
- HMGA1 (high mobility group AT-hook 1)
- RPLP1 (ribosomal protein lateral stalk subunit P1)
- MKI67 (marker of proliferation Ki-67)
- SEMA3D (semaphorin 3D)
- PFN1 (profilin 1)
- GNB1 (G protein subunit beta 1)
- RTN4 (reticulon 4)
- KPNB1 (karyopherin subunit beta 1)
- HMGB1 (high mobility group box 1)
- PA2G4 (proliferation-associated 2G4)
- ANXA2 (annexin A2)
- CCT6A (chaperonin containing TCP1 subunit 6A)
- VPS72 (vacuolar protein sorting 72 homolog)
- CDC50A (cell division cycle 50 P4-ATPase accessory subunit A)
- RPL12 (ribosomal protein L12)
- DEK (DEK proto-oncogene)
- RPL7 (ribosomal protein L7)
- TPI1 (triosephosphate isomerase 1)
- TFRC (transferrin receptor)
- POU3F2 (POU class 3 homeobox 2)
- CAVIN1 (caveolae associated protein 1)
- EEF1A1 (eukaryotic translation elongation factor 1 alpha 1)
- LOC112694756 (uncharaterized LOC112694756)
- TMEM123 (transmembrane protein 123)
- ALDH1A1 (aldehyde dehydrogenase 1 family member A1)
- BAZ2A (bromodomain adjacent to zinc finger domain 2A)
- YWHAE (tyrosine 3-monooxygenase/tryptophan 5-monooxygenase activation protein epsilon)
- YWHAQ (tyrosine 3-monooxygenase/tryptophan 5-monooxygenase activation protein theta)
- EIF4G1 (eukaryotic translation initiation factor 4 gamma 1)
- MYL12B (myosin light chain 12B)
- MNAT1 (MNAT1 component of CDK activating kinase)
- HNRNPD (heterogeneous nuclear ribonucleoprotein D)
- UBE2D3 (ubiquitin conjugating enzyme E2 D3)
- MARCKS (myristoylated alanine rich protein kinase C substrate)
- RBM25 (RNA binding motif protein 25)
- RPL23 (ribosomal protein L23)
- TOP2A (DNA topoisomerase II alpha)
- CNRIP1 (cannabinoid receptor interacting protein 1)
- COTL1 (coactosin like F-actin binding protein 1)
- ATP5F1B (ATP synthase F1 subunit beta)
- ZNF385D (zinc finger protein 385D)
- PAICS (phosphoribosylaminoimidazole carboxylase and phosphoribosylaminoimidazolesuccinocarboxamide synthase)
- AHNAK (AHNAK nucleoprotein)
- ANAPC5 (anaphase promoting complex subunit 5)
- BAZ1B (bromodomain adjacent to zinc finger domain 1B)
- USP3 (ubiquitin specific peptidase 3)
- CAPNS1 (calpain small subunit 1)
- EIF5B (eukaryotic translation initiation factor 5B)
- MTF2 (metal response element binding transcription factor 2)
- FBL (fibrillarin rRNA 2'-O-methyltransferase)
- RPS4X (ribosomal protein S4 X-linked)
- HSPH1 (heat shock protein family H (Hsp110) member 1)
- RPL35A (ribosomal protein L35a)
- MCM4 (minichromosome maintenance complex component 4)
- PSIP1 (PC4 and SRSF1 interacting protein 1)
- GAPDH (glyceraldehyde-3-phosphate dehydrogenase)
- BZW1 (basic leucine zipper and W2 domains 1)
- VBP1 (VHL binding protein 1)
- CENPE (centromere protein E)
- RPS27A (ribosomal protein S27a)
- DDX5 (DEAD-box helicase 5)
- POMP (proteasome maturation protein)
- GANAB (glucosidase II alpha subunit)
- GNAS (GNAS complex locus)
- USP15 (ubiquitin specific peptidase 15)
- NUCKS1 (nuclear casein kinase and cyclin dependent kinase substrate 1)
- YBX1 (Y-box binding protein 1)
- ATP5F1E (ATP synthase F1 subunit epsilon)
- SNU13 (small nuclear ribonucleoprotein 13)
- ARHGAP15 (Rho GTPase activating protein 15)
- MYL9 (myosin light chain 9)
- TXNRD1 (thioredoxin reductase 1)
- ELF2 (E74 like ETS transcription factor 2)
- CUL4B (cullin 4B)
- MAP1LC3B (microtubule associated protein 1 light chain 3 beta)
- MYL12A (myosin light chain 12A)
- CABLES1 (Cdk5 and Abl enzyme substrate 1)
- RPLP0 (ribosomal protein lateral stalk subunit P0)
- GRB2 (growth factor receptor bound protein 2)
- DDX52 (DExD-box helicase 52)
- RAD21 (RAD21 cohesin complex component)
